Sickle Cell Anemia C0002895 human GSE9877 sample 109
Homo sapiens, Enrichr library Disease Perturbations from GEO

Study: GSE9877
Set type: genes differentially expressed in disease samples or models against controls
Resource: http://www.ncbi.nlm.nih.gov/geo/

Up-regulated or higher (403):
AGPAT1 UBB IGFBP2 RPS6 CNDP2 ARF5 U2AF1 CTSB CNIH1 POLR2J2 SH3BGRL3 RPL7A PSMB7 NARS1 MGP TUBA1C TBCA ATP5PD RPL14 DDOST RNF187 GOLM1 DYNLRB1 METTL9 EIF3K
EHD4 RNF103 RPS14 TIMM8B NAP1L1 CAP1 HNRNPA1P10 HNRNPA1 HLA-G TPI1 CCNG1 RPS16 HECTD3 GRINA EEF1B2 MCAM MGST3 RPS5 MTCH1 NONO LYPLA2P1 GLO1 PABPC4 STARD7 SPRY1
RPL11 TSPAN3 MDH1 MTCH2 GABARAP PKM HLA-A CAMK2N1 CERS2 CCL14 CALM3 GNS HSPB1 LGALS1 POLR2G DAZAP2 HYOU1 ATP6V1E1 TOMM6 PSMA4 PLP2 MAT2B GNB1 COL4A1 NPC2
ASXL2 CCT3 GSTM3 DCTPP1 MT1E ALDH1A1 PGD COLGALT1 MAPK3 GPX1 IFITM2 CCDC92 HEXB ARHGDIB CAPN2 SEC14L1 MIF RRAGA PDE2A RPS27 FAM50A TMED10 IL32 HCLS1 TKT
PLXND1 EIF3I FXYD5 EIF2S3 PEBP1 GPX4 TAF10 FAM89B GNAI2 PLIN3 PTPRO EIF4H GARRE1 CHMP1B ATP5MC3 COL18A1 FLNA KLF6 SNX3 TMEM204 DYSF TIMP1 FCGRT TUBA1B ALDH2
GRN ATOX1 ANXA1 IL4R FABP5 FBL HLA-B SHC1 CMTM6 APMAP RTRAF COX6A1 PSMB5 UQCR10 RPL24 SETD5 TP53I3 AP3S1 RHOB NME4 RAC1 HMGA1 ATP5F1B EIF4A1 PHB2
NCOA4 BSG TCEAL4 PLSCR3 IRAK1 SNRPB IFITM3 MYH9 MARCKSL1 ADRM1 SNRPD2 RPL9 ARF1 GPX3 TUBA1A NDUFS5 LDHB TPP1 TMEM147 CSNK2B F2R ATP6AP1 RPL10A WBP2 SNRPB2
HLA-C IGFBP4 S100A10 OPTN PSAP RLIM CDIPT PGAP6 NDUFA13 PLA2G4C YME1L1 SRPX TXNRD1 CDKN1A FZD4 RRAS LBH KDELR1 ABHD17A ACLY AKAP12 MORF4L1 FTH1P5 RFTN1 JAK1
SOX17 RPL27 PSMB6 RPL36 UBE2Z TMEM59 VPS4B RPL13AP6 CAPZB GDI1 PSMD6 JUP CD9 LIPG YWHAE ORMDL2 PRSS23 GSTO1 PPP2R2A GJA1 EHD2 CCT4 FTL CBFB PCDHGA9
MT1G GYPC RPSA SPCS1 OLA1 LEPROT KHDRBS1 GALNT6 PARK7 TMEM164 GABARAPL2 ATP6V1F ARHGDIA EIF4A2 SARS1 RABAC1 CAPNS1 ITFG1 RRAGC LAPTM5 CTSA R3HDM4 PEDS1-UBE2V1 FTH1 VAT1
SQSTM1 TPM4 EEF1G UBA1 OS9 HK1 S100A11 PTTG1 APEX1 ATP6V0C CDC37 EPAS1 PNPLA2 GNAS EIF3D MMP2 CST3 ANGPT2 RTL8C PLAAT3 CDC42BPB TSPO PPDPF HIGD2A TMEM258
ACTN4 PCBP1 ATP6V1A SASH1 CD99 CYTL1 PTGES3 PSMC1 TFPI2 RHOC ESYT1 DRG1 ICAM1 RPL36A PIP5K1C CD81 RPS4X TIE1 IRF6 NOP10 HSP90AB1 YIPF5 LGALS3 ZMAT3 MXRA7
HSPA5 TXNL1 EIF1 PRKACA CALR PPIA CLEC2B FABP4 NQO1 PFKP EFEMP1 CLTC DAB2 SEMA6B TPD52L2 RAC2 PFN1 ENG MORF4L2 CAVIN1 NDUFS7 CHCHD2 REXO2 LOC100505584 PRDX1
PGAM1 NDUFS2 CNN2 PSMD14 PAWR ERF BEX3 SOD1 LDB2 TIMP2 ATP5MF XRCC5 OXA1L CD59 STAT3 H3-3B RNPEP OSBPL9 ATP2A2 ID3 USP14 NDUFC2 CTDSP1 RASIP1 ILK
H3P6 MAP7D1 RBMS1 VAPA RAB5IF COL4A2 SLC25A6 PXN ID1 RHOG HDGF CLTA NECTIN2 ZYX TINAGL1 HGS RPL35 E2F4 CSTB PEA15 RPLP1 GRB10 SERPINE2 HSD17B2 AKR1B1
PKIA SPCS2P4 KLHL9 CACNG4 DIXDC1 RNPS1 MZT2A EDN1 PECAM1 CD63 ALDOA PPT1 ANXA2 GANAB BAG3 GNG5 ATP6V0D1 NHP2 SLC25A5 RPS23 ACTR3 RGCC DYNC1I2 ATP6V1B2 HMGN2
CCNI GIPC1 ITGA5

Down-regulated or lower (197):
ACTB, ACTG1, ADAM9, ADM, ALCAM, ANXA5, AP2M1, AP2S1, APP, ATP5F1E, ATP5MC2, ATP5ME, ATP5MG, ATP5PB, ATP5PF, B2M, BACE2, BASP1, BCAP31, BLOC1S5, BMP4, CALM2, CAPZA1, CAV1, CCN2,
CFL1, CISD1, CKAP4, CLIC4, COL1A2, COL5A1, COL5A2, COL6A3, COX7C, COX8A, COXFA4, CTNNB1, CYB5R3, DARS1, DDX21, DPY30, EEF1A1, EEF1A1P9, EEF2, EIF1B, EIF3E, EIF3G, EIF3L, ENAH, ENO1,
FBN1, FN1, FOLR1, FOXO1, FSTL1, GALNT1, GNG11, GNG12, GSTP1, H2AZ1, H4C3, HMGB1, HSP90AA1, HSPA8, IER3, IFI16, IFI6, IGF2BP2, IGFBP3, IGFBP7, ISG15, ITGAV, KRT18, LAPTM4A, LARP1,
LOC100507328, LRRC59, LTBP2, MACF1, MAGED1, MAN2A1, MEST, MT1F, MT1H, MT1X, MT2A, MTUS1, MX1, MYC, MYL12B, NACA4P, NBPF20, NEK7, NNMT, NPIPB5, NPM1, NXN, OAZ1, PABPC1, PABPC3,
PDIA3, PFN2, PLAT, PLOD2, POSTN, PPA1, PRCP, PROCR, PSMA6, PSMD2, PTBP1, PTMA, PTMAP5, PTX3, PXDN, RACK1, RBX1, RCN1, RND3, RPL10, RPL12, RPL13, RPL13A, RPL17, RPL18,
RPL18AP3, RPL21, RPL22, RPL23, RPL23A, RPL27A, RPL28, RPL29, RPL30, RPL31, RPL32, RPL37, RPL39, RPL4, RPL41, RPL6, RPL8, RPLP0, RPLP0P6, RPLP2, RPN2, RPS11, RPS13, RPS14P3, RPS15,
RPS15A, RPS18, RPS19, RPS20, RPS21, RPS25, RPS27A, RPS29, RPS3, RPS8, RPS9, S100A6, SARAF, SEC31B, SEC61B, SELENOW, SEM1, SEPTIN2, SERBP1, SERPINE1, SGK1, SLIRP, SNRPF, SNRPG, SPOCK1,
SRGN, SRSF2, SULF1, SUMO2, TAGLN, TAGLN2, THBS1, TMA7, TMSB10, TMSB4X, TPM1, TPT1, TRMT112, TUBB3, UBC, UBL5, UCHL1, VCL, VIM, VWF, WASHC4, YBX1
